Organism: Homo sapiens
Source: Enrichr library LINCS L1000 Chem Pert
Set type: genes differentially expressed after treatment with a drug or compound
Resource: https://clue.io/

Up-regulated or higher (63):
ABAT, ALDOC, AMIGO2, ANKRD10, ANXA5, ASCL1, CAPG, CD9, CST3, CSTB, CYBA, DDX3Y, DNAJB9, EIF1AY, EIF2AK3, EZR, FOXO4, FXYD3, GLRX, GPX1, HERPUD1, HMGCS1, IFI27, IGF1R, KCNK1,
KDELR3, KLF2, KLF4, LDLR, MAF, MAGED2, ME1, MTMR11, MVP, MYO6, NEU1, NFKBIA, P4HA2, PDLIM4, PDZK1IP1, PLAT, PLD3, PTPRD, RABAC1, RNASET2, SCAND1, SEL1L3, SGK1, SLC2A10, SLC44A4,
SRGN, TFF1, TFF3, TGM2, TNFSF10, TSPAN1, TSPAN8, TST, TUBA1A, VIM, WDTC1, WFS1, WIPI1

Down-regulated or lower (58):
MEIS2, CDK1, ADA, HMMR, HPGD, GPM6B, KIF15, CKS1B, S100A8, ANGPTL2, MAL, CSRP2, PRIM1, MCM6, AURKB, RDX, CDC45, STMN1, ALB, MCM2, OIP5, CENPA, CCNA2, DLGAP5, NUP210,
TRD, APOBEC3B, TMPO, FOXM1, SMC1A, BUB1, DSG2, TRIM14, MYBL2, CHEK1, VTCN1, PLK1, KIF20A, NR2F1, SCGB1D2, S100A9, CXCL12, EFEMP1, CENPE, CDKN3, SMC2, SORL1, YWHAE, LMNB1, MCM10,
BIRC5, CEP55, SMAD1, ASPM, FCER1A, POSTN, SLC5A6, PPP2R5E

Gene list: LJP009 HT29 24H-XMD-1499-10
